Organism: Homo sapiens
Source: Harmonizome dataset CM4AI KOLF21J CRISPRi Gene Perturbation Atlas
Set type: gene perturbation
Association: gene-gene perturbation associations by differential expression of gene A following perturbation of gene B
Measurement: gene expression by RNA-seq

Increased expression (463):
CASP7, HOMER3, ISM1, GIT2, H2AX, IQGAP2, TP73, FN3K, TUBA8, NPIPA1, GRIP2, NTAN1, POLR3H, RASSF2, DCHS1, NEDD1, TPP1, RTEL1, C1orf94, WBP1, BCS1L, TCEAL5, ZNF844, SLC29A2, ZDHHC22,
ABCG1, CYTL1, WIF1, FABP7, MPZL3, SEC31B, RNF40, MED23, OTULIN, SPICP3, SMIM47, CD2BP2, GOLGA8B, MMP2, NUMBL, AGPAT3, ERRFI1, REEP4, H2BC9, TTC38, PARP11, RIMOC1, GABRG2, MPST, ANAPC5,
SLAIN1, E2F8, SLC25A43, ARL4C, NUP160, STK4, ADAMTS8, TRPM3, IGFBP2, KCNN2, CSNK1D, TRIM13, FAM13A, ZNF410, SYN3, SMIM12, CPSF1, RSU1, CERS5, EXTL3, ZNF283, COL7A1, EFNA2, COL4A4, ESRRA,
CRTC2, NUDT7, INHBB, CYB5R5, RELL2, NECAB2, MEF2D, TRIL, MORN2, SIRT2, OR2A5, MOSPD3, ZNF182, PYCR2, ARSA, DNASE2, RAB42, TOLLIP, NCAN, SPDYE5, FBXO6, OCEL1, FER1L5, LOX, C15orf40,
SLC23A1, GUCA1A, RNPEPL1, LRFN2, FGF23, SLC6A2, ATXN2L, EHHADH, JRKL, LNX2, NME9, PDCD2L, GSTM2, COLGALT2, EYS, IER5, CPT1B, NOD1, SPESP1, RTN2, CDC123, TTC39A, YOD1, FAM131A, PPARGC1A,
SLBP, LRCH2, ZBTB9, KMT2D, AJUBA, PEX10, PRX, LRRC57, PAICS, COLEC11, RNH1, DUS3L, IDH2, LRRTM3, MN1, CCL2, IFNAR1, DOK6, ZNF225, SIM1, POMGNT1, TKFC, CLDN19, DPY19L2, FKBP9,
GM2A, TPRA1, TUBGCP6, PDE4A, SEMA4A, DUSP7, ARMC5, EEF2KMT, TMEM190, NBPF15, NEURL4, TMPRSS9, ASH2L, SAXO6, SLC2A9, PRR14L, SUOX, SELENOF, MEAK7, CFAP251, CENPVL3, H2BC14, H3C11, TMEM272, TMEM269,
H3C10, H4C4, NPIPB13, IFT70A, LINC02983, VMA12, DISP3, CASTOR1, DARS1, NAXD, CAVIN3, CCDC9B, MTRES1, HEXD, TEDC2, H2AC8, PIERCE1, SMIM29, TLCD5, SPMIP4, PEX3, TMCO6, TOR3A, ING4, ACP5,
MEX3D, STXBP5, PLEKHA4, PLEKHA5, SLC9A5, ARHGEF33, FAH, GRB7, OLA1, PCDHB14, CRAT, LRWD1, RUNDC1, ZBTB11, NAGPA, FAM124B, CCNG2, LRP1B, GAS2, SH3PXD2A, TOM1, PIWIL2, LENG1, WDR93, LTB,
SLC41A3, SLC41A2, SYT13, HSD11B1L, GPSM2, BAALC, FASTKD3, IMPG1, ZNF440, ZNF687, PCSK1N, NAIP, ZNF865, ID4, PPOX, PPM1D, C2, SOCS2, ABHD15, ARHGAP18, MUC3A, MMD2, THBS3, SCN11A, C11orf98,
SYNE1, ZFPL1, ARNT2, SIT1, CNPPD1, GANC, RGS17, ZC3H10, ERICH5, PXMP4, PRSS3, WFDC8, SWSAP1, MIEF2, WDR47, TLL2, RARB, DNAJC18, DUOX1, CDHR4, ZNF785, CYP2R1, CLIC6, ZSCAN9, ABHD17B,
KCNC3, ONECUT2, RORC, B4GALT3, CYP19A1, DOHH, PIP4K2C, AGR2, ABHD1, ME3, GBA3, SRRM5, SULF2, HVCN1, LRRC4B, FRZB, DACT1, RAI1, CCDC8, TRMT2A, PHOSPHO2, MAPK12, SPATA2, HLA-DQB1, CDC42EP4,
ADCY6, BHMT, BCL6, GLIPR2, ERVV-1, TSPAN19, KLHL11, GPC1, NR1D1, RSPH9, PCSK2, DAG1, SLC18A2, LRIF1, CHMP4B, CHMP4C, ADRA2B, CCDC71, MAP1A, BOK, BOC, CDH24, NCR1, NID2, RNF125,
SIAH3, POLN, SNED1, KIAA0513, ZDHHC21, AKR1B1, VWA1, NIT1, VARS2, TP53I11, FBXO48, ATP10D, AGAP5, FGF1, RBM20, EPHA8, SCN9A, FANK1, MAPKAPK2, SAMD8, LRRC19, MRPS15, CREB3, IL23A, ZNF569,
GPR153, ANKRD42, GPA33, SLC2A10, TNFSF9, GORASP1, C2orf76, NLRX1, ELMOD1, TOR2A, ZNF395, ZNF396, CRELD1, NAGLU, EYA4, MAFG, RBP7, CTIF, ELL3, SP1, TMC4, CA13, CD74, CD164L2, ZNF610,
ZNF555, GUCY2F, ECHDC1, ABCG4, CNFN, ETNK2, WWTR1, LMLN, MRPL24, CHDH, TAS2R19, PSTK, NOVA2, LIMD2, ZFYVE28, MMP21, GPR108, ADAMTSL1, SGIP1, IRF2BP1, PM20D1, CHRM5, TGM6, AMDHD2, GRIK3,
SGSH, CERCAM, UBAP2L, JUN, CD81, SYTL2, MXD3, VWC2, ZNF738, FSTL5, PURA, ATP6V0D1, PLXND1, ATP6V1C2, ZNF823, PAOX, RASIP1, PCYT1A, KLHL22, C5AR1, RPS6KL1, DNAH8, GATM, MTG2, ARMCX1,
NR2E3, FBLL1, INPP5J, VPS37A, MED12L, NXF1, HARS2, DUSP18, CTNNB1, DENND5B, MAP3K9, RLIM, EPC1, AGAP4, PACSIN3, SYT9, POLL, PFKM, AP1G2, APP-DT, INPPL1, PASK, ZBTB8A, H3C8, ARRDC1,
RAB19, ZNF367, AEBP1, PLXNA1, AP5B1, CPAMD8, C6orf132, FA2H, PRSS35, PKD1L2, TMEM26, THAP1, ZFHX3

Decreased expression (198):
CEP85, SH3BGRL3, BLOC1S6, TSTD2, VAV2, GNG10, MAGED2, ITPR1, DDHD1, DCTN2, LRP5, ERCC2, UBE2F, FOXM1, BSCL2, RBM14, AKAP17A, PRPSAP2, GPD2, SNX14, MTA3, DLGAP4, MTMR3, BTG1, GUK1,
ZNF33B, NOVA1, SEC22A, HIC2, EXOSC9, NEMP1, THAP11, SKIC8, ZNG1A, RIMS2, CPNE1, KCNIP1, TRIO, CEP68, NOL9, COPS8, EVL, SCARB2, ZBTB37, ANKUB1, MRPS18B, TACC1, SREK1IP1, ETS2, SIMC1,
NDUFS3, ASF1B, HERC1, TRIP11, ZMIZ2, HBS1L, PSME3IP1, SUPT4H1, SC5D, GNB5, GSR, WSB1, ITPR3, SLC39A7, RANBP9, RAMP2, DAGLB, ITGAV, NSUN2, NAPG, HILPDA, ABCE1, CETN3, TIMM23, NCSTN,
PDIA3, SPRY4, PMPCA, FAM32A, NSMAF, ZNF500, TMEM141, KNDC1, BAZ1B, OSBPL1A, CDC16, GNAI1, PILRB, TEX261, KAT6B, SERPING1, HSPA4, POLR1F, DGCR6L, IFNGR2, TBC1D32, STX12, STUB1, PI4KA, PRUNE1,
MTARC1, MISFA, RPSA2, VPS33A, NDN, STON1, POMP, ARHGAP8, CYB561, ENY2, PHLPP2, SAT1, PLEKHA6, CREBZF, C12orf57, CREB3L1, EGF, NOP16, RBM4B, NUCB2, RNF144A, PHTF1, RMP64, POU5F1B, EPG5,
CCDC77, OXA1L, MTIF2, PRKD1, NUP210, NSRP1, RB1, DSN1, FHL1, HSD17B12, HDAC2, TRAPPC11, POLD4, PRDM4, COPS6, TRAPPC3, RRP1, NPC2, PSMB5, TAP2, SCHIP1, XRCC1, C20orf96, ASXL2, ZNF655,
RAPGEF6, GCHFR, CYTH1, BTG3, CHCHD7, SYNPO2, CHST11, SOWAHC, LDLR, EDNRB, PGGT1B, ATG101, SBF1, ACTR6, LRIG1, FAM120AOS, INIP, TMEM70, ZSCAN23, ZNF551, FCGRT, FAM184B, TIMELESS, ARMC6, ARHGAP39,
MRPL50, DHX34, BLOC1S5, POT1, LIMK1, FHDC1, BAG6, ZMYND11, MIA3, NDFIP2, MRPL49, MRPL51, C17orf75, VPS36, DHRS1, ZNF93, ZNF649, SNX29, TTC9C, MRFAP1L1, RPS6KA5, MRPS7, MTR

Set: TCOF1
Treacher Collins-Franceschetti syndrome 1. This gene encodes a nucleolar protein with a LIS1 homology domain. The protein is involved in ribosomal DNA gene transcription through its interaction with upstream binding factor (UBF). Mutations in this gene have been associated with Treacher Collins syndrome, a disorder which includes abnormal craniofacial development. Multiple transcript variants encoding different isoforms have been found for this gene. [provided by RefSeq, Sep 2008] (NCBI Entrez Gene Database, 6949)
